Organism: Homo sapiens
Source: Enrichr library HDSigDB Human 2021
Set type: gene signatures collected for Huntington's disease research
Resource: https://www.hdinhd.org/

Genes (26):
- CHURC1 (churchill domain containing 1)
- CUTALP (cutA divalent cation tolerance like, pseudogene)
- DDX3Y (DEAD-box helicase 3 Y-linked)
- EIF1AX (eukaryotic translation initiation factor 1A X-linked)
- EIF1AY (eukaryotic translation initiation factor 1A Y-linked)
- GSTT1 (glutathione S-transferase theta 1)
- HLA-DRB1 (major histocompatibility complex, class II, DR beta 1)
- HLA-DRB3 (major histocompatibility complex, class II, DR beta 3)
- HLA-DRB4 (major histocompatibility complex, class II, DR beta 4)
- HLA-DRB5 (major histocompatibility complex, class II, DR beta 5)
- KDM5D (lysine demethylase 5D)
- NLGN4X (neuroligin 4 X-linked)
- NLGN4Y (neuroligin 4 Y-linked)
- PEG3 (paternally expressed 3)
- PSPH (phosphoserine phosphatase)
- PWWP3B (PWWP domain containing 3B)
- RGMB (repulsive guidance molecule BMP co-receptor b)
- RPS4X (ribosomal protein S4 X-linked)
- SLITRK4 (SLIT and NTRK like family member 4)
- THNSL2 (threonine synthase like 2)
- USP9Y (ubiquitin specific peptidase 9 Y-linked)
- UTY (ubiquitously transcribed tetratricopeptide repeat containing, Y-linked)
- ZNF248 (zinc finger protein 248)
- ZNF354C (zinc finger protein 354C)
- ZXDA (zinc finger X-linked duplicated A)
- ZXDB (zinc finger X-linked duplicated B)

Gene set: Genes Up-Regulated In Expression In VUB01 Vs VUB03 NPCs GSE7178
Study: GSE7178
